Gene list: AA-15-HO31_0.1uM
Species: Homo sapiens
Database: Harmonizome dataset NIBR DRUG-seq U2OS MoA Box Gene Expression Profiles
Description: Dose=0.1uM, Batimastat, Angiogenesis Inhibitors;Matrix Metalloproteinase Inhibitors targeting FCER2, MMP14, MMP16, MMP11, FCER1A, MS4A2, MMP15, MMP17, MMP19, MMP23A, MMP20, MS4A7, MMP27, MMP28, MMP21 (Novartis, 5362422)
Link: https://pubchem.ncbi.nlm.nih.gov/compound/5362422
Set type: drug perturbation
Association: gene-drug perturbation associations by differential expression of gene following drug perturbation
Measurement: gene expression by RNA-seq

Increased expression (1):
RHOG

Decreased expression (1):
JAM3
